Organism: Mus musculus
Source: Enrichr library Gene Perturbations from GEO
Set type: genes differentially expressed after knockdown, knockout, mutation or overexpression of the named gene
Resource: http://www.ncbi.nlm.nih.gov/geo/

Up-regulated or higher (412):
Gm16374, Iyd, Hsd17b4, AW112010, Hmgcs1, Tdo2, Aldh1a1, Actg1, Fmo5, Efhd2, Bkgd, Pik3ap1, Hprt1, Srebf1, Dap, Anxa5, Adh5, Cst3, Ap3s1, Fmo1, Gsta3, Abhd3, Gm12481, Serpina1c, Slc25a47,
Ftl2-ps, Dcn, Rdh9, Idh1, Mpc1, Esd, Acad11, Ndufa5, Khk, Cd5l, Cfl1, Hmgcs2, Slc22a7, Dus1l, Uqcr11, Iscu, Sgk2, Dynlt3, Ces2c, Gpt2, Apoa4, C4bp, Arpc3, Hsd17b11, Fth1,
Gckr, Hagh, Taldo1, Oaz1-ps, Cyb5b, Gstk1, Cycs, Manf, B2m, Idi1, Apob, Arl6ip1, LOC100504949, Sdha, H2-T22, Mt2, Gstt1, Cisd1, Hsd3b7, Gapdh, Akr1c20, Ctsz, Dcaf11, Hsd17b13, LOC100503721,
Dusp6, Nudt7, Galk1, Sec14l2, Uqcrc2, Lamp2, F2r, Glo1, Hnmt, Nherf1, Saa3, Rps27l, Prdx1, Gbe1, Snx3, Anapc13, Crot, Nipsnap1, Rtn4, Hpgd, Lect2, Slc22a1, Reep6, Tmem126a, Arsa,
Saa2, Wfdc2, Pygl, Uox, Mfsd2a, Bscl2, Cstb, Rarres1, Adh4, Gjb2, Saa4, Romo1, Gclc, Hamp, Cyp2c29, Psmd8, Cryz, Abcb11, Dusp1, Ndufs5, Mgll, Ugt2b34, Myl6, Golga7, Tmem176b,
Dbp, Oat, Zmpste24, Elovl5, Sod1, Cyp2a5, Eef1a1, Polr2l, Plin2, Akr1c12, Dhcr24, Ndufc1, Ces1f, Perp, Masp2, Krt18, Sds, Cers2, H3f3b, Tpi1, Mpeg1, Cd36, Gstm2, Trp53inp1, Cat,
Cfd, Acox1, Thrsp, Dnaja1, Pgk1, Lyz2, Cyp3a11, Grpel1, Jun, Ndufa13, Clptm1l, Pebp1, Msra, Hsd17b6, Sh3bgrl, Psme2, Eno1b, Gm9790, Aldh3a2, Chpt1, Tmem176a, Rgn, Smdt1, Cyb5r3, Ssr3,
Aqp9, Cyp3a25, Maob, Gdf15, Abcd3, Btg2, Agmo, Dnajb9, Psmb5, Calm2, Cyp2b9, G0s2, Cyp2d26, Haao, Ephx1, Selenof, Skp1, Tm7sf2, Cyp2c39, Ctss, Ndufa6, Rnf125, Adam9, Chchd2, Afm,
Slc25a20, Serpina7, Tgm2, Hebp1, Aqp8, Chdh, Hsbp1, Cyp4v3, Hax1, Ghitm, Pex11a, Ech1, Pex7, S100a10, Laptm4a, Aox1, Orm2, Ghr, Pm20d1, Fos, Ctse, Tma7, Nop10, Akr1a1, Slc16a7,
Prdx5, Saa1, 1200015M12Rik, Slc25a5, Tmbim6, Aldh6a1, Acsl5, Ugp2, Timd2, Gabarapl1, Lamtor1, Bckdhb, Ptma, Cd81, Lamp1, E430024C06RIK, Glul, Prdx3, Sat1, Pcyox1, Cidea, Mdh2, Prodh, Rgs16, Hao1,
Gpam, Angptl3, Gcsh, Insig2, Coxfa4, Lyplal1, Ttpa, Insig1, Ppp1r3b, Ivns1abp, Nme2, Gadd45a, Dbi, Qdpr, Actb, Apoc2, H2-Q10, Obp2a, Slc2a2, Glrx5, Hadh, Cox6c, Ccl9, Pttg1ip, Lyz1,
Rexo2, Prelid1, Sord, Xdh, Egr1, Gpx4, Zfp36, Igtp, H2az1, Ces1g, Rnaset2b, Agpat2, Oaz1, Ugt2b5, Pcsk6, Alad, Ndfip1, Txn1, Dstn, Slc47a1, Ces2e, Aox3, Cd1d1, Hexa, Pgam1, Cyp2f2,
Tfpi2, Nudcd2, Apol7a, Ly6d, Higd2a, Ndufb3, Tm4sf4, Ugt1a10, Pink1, Creg1, Ca3, Acadm, H2-T23, Decr1, Orm1, Spp1, Acp5, Sar1b, Rida, Calm1, Dio1, Pecr, Dpy30, Herpud1, Pgrmc1,
Hsd17b12, Akr1c14, Ambp, Gcdh, Tmco1, Acat2, Krt8, Serpina6, Apcs, S100a11, Calr, Entpd5, Abcg2, Bcap31, Pltp, Aldh1a7, Tceal8, Ifitm3, Glud1, Vcp, Msrb1, Agxt2, Lgals1, Gstz1, Ugt2b35,
RAB1, Leap2, Pdha1, Rarres2, Ndufb4c, Gm5526, Col3a1, Zfp36l1, Fam25a, Fdx1, Tbca, Nsfl1c, Bri3, Bhlhe40, Dynlrb1, Pah, Gstm1, Fitm1, Atp5f1a, Abcc3, Suclg2, H2-K1, Ppia, Atp6v0e, Tuba1b,
Me1, Comt, Cyp2c38, Gm10221, Cmpk1, G6pc1, Vnn1, Park7, Blvrb, Kyat3, Tsc22d1, Scd1, Tkt, Aadac, Ebpl, Fabp2, Itm2b, Pcbd1, Ddah1, Hpx, BC031181, Lcn2, Acat1, Gns, Tlcd2,
Atp5pb, Tprg1l, Tmed2, Hsd17b10, Ndufb6, Ugdh, Hp, Prxl2a, Tmsb4x, Echdc3, Ei24

Down-regulated or lower (188):
1110038B12Rik, Aadat, Aass, Abca8a, Abcc2, Acot1, Ahcy, Ahsg, Alb, Aldh9a1, Ankhd1, Apoa1, Apoa2, Apoc4, Apoh, Apom, Por, Arg1, Asl, Atf5, Atp5f1b, Azgp1, Bnip3, C6, C8a,
C8b, C9, Ccs, Ces3b, Chchd10, Clec2d, Cpn2, Cps1, Cyp1a2, Cyp2c23, Cyp2c37, Cyp2c50, Cyp2c54, Cyp2c68, Cyp2e1, Cyp4a10, Cyp4a14, Cyp4a31, Cyp4f15, Cyp7b1, Cyp8b1, Decr2, Dvl1, Eci1, Eef2,
Egfr, Ehhadh, Elovl2, Ephx2, Ero1a, Errfi1, F7, Fabp1, Fabp5, Fbp1, Fetub, Fga, Fgb, Fgg, Fgl1, Gls2, Gm12191, Gm2788, Gm3579, GM3601, Gm5805, Gm6402, Gm8225, Gnmt, Got1,
Gpx1, Gstp1, Gys2, H2ac18, Hacl1, Hc, Hhex, Hpd, Hsd11b1, Hsd3b5, Hsp90aa1, Hspa8, Hspd1, Igf1, Igfbp1, Igfbp2, Itih1, Itih2, Itih3, Itih4, Klkb1, Ldha, LOC100044627, LOC100048884, LOC630855,
Lrg1, Mat1a, Mbl1, Moxd1, Mug1, Mug3-ps, Mup7, Ndufa12, Neat1, Nlrp12, Nnmt, Npm1, Pck1, Phyh, Pigr, Plg, Rbp4, Proc, Pttg1, Retsat, Rheb, Rnase4, Rpl10, Rpl10a, Rpl13,
Rpl13a, Rpl14, Rpl18a, Rpl23, Rpl26, Rpl27a, Rpl28, Rpl3, Rpl31-ps12, Rpl31-ps17, Rpl34, Rpl35a, Rpl36, Rpl36a, Rpl38, Rpl39, Rpl4, Rpl6, Rpl7, Rpl7a, Rpl8, Rpl9, Rplp0, Rps10, Rps11,
Rps12, Rps14, Rps16-ps2, Rps18-ps6, Rps21, Rps23, Rps26, Rps27a, Rps27rt, Rps28, Rps29, Rps3a1, Rps5, Rps6-ps4, Rps8, Rpsa, Sdc4, Selenop, Serpina1a, Serpina1b, Serpina3k, Serpina4-ps1, Serpinc1, Serpine2, Serpinf2,
Serping1, Slc27a2, Slc38a4, Slco1a1, Sult1a1, Sult2a8, Tcp1, Tspan31, Ttr, Uba52, Ugt2b1, Vtn, Xbp1

Gene list: Ffar4 KO mouse GSE32095 sample 441
Study: GSE32095
